# Apcmin Gavaged Feces Healthy GSE136682 1

Organism: Mus musculus
Source: Enrichr library RNAseq Automatic GEO Signatures Mouse
Set type: genes differentially expressed between conditions of a GEO RNA-seq study

Up-regulated or higher (250):
Lamc2, Hs2st1, Ldlrad4, Zfp229, Mad1l1, Impdh1, Ptprj, Trdmt1, Hunk, Obscn, Fgfr2, Dph1, Cln6, Entpd3, Slc1a5, Llgl1, Igkv4-50, Cep152, Zfp423, Ssbp4, Cbln2, Slc10a6, Tiam1, Rai1, Gas2,
Dgke, Cdk2ap1rt, Colgalt1, Fbxl20, Gjb4, RP24-560O24.2, Ttc12, Rasl11b, Ankrd13b, Ercc1, Hoxa7, Kcna6, Zfp13, Ly6c1, Syn3, Lilrb4b, Arnt2, Pip5k1c, Slc20a2, Mctp1, Tfpi, Arhgap35, Marcksl1, Plekhg5, B4galnt4,
Sorcs2, Slc29a4, Bmf, Dsp, Slfn10, Bmp7, Cirbp, Lars1, Gvin-ps2, Dach1, Pou2f1, Il20rb, Timp3, Lrrc31, Dkk3, 1700030C10Rik, Thsd1, Pitpnm2, Sox12, Pcdhgc3, Zkscan17, Tamalin, Armcx5, Impact, Cpt1c,
Plekha4, Adamts1, Rtn4, Alg10, Tcf4, Gm9821, Bex1, Gspt2, Plac9, Ago1, Fgfrl1, Cul7, Prr16, Pbx1, Zfp704, Hdc, Ptk7, Zfp358, Itgb6, Zfp26, Exoc2, Phf20, Mtus2, Lpin1, Zbtb25,
Ass1, Ptch1, Lig1, Adamts7, Ddah1, Gm20257, Zfp707, Sema5a, Lgr5, Csf2rb2, Smad5, Tubgcp2, Hoxd8, Slc60a2b, Proc, Cyp7b1, Adamts12, Fgfr4, Slc2a8, Mthfd1l, Ptbp2, Fbxl17, Gp1ba, Tmem17, Aim2,
Man2c1, Naalad2, Grm4, Ktn1, Wif1, Ctnnal1, Znrf3, Grem1, Plk4, Pidd1, Abi2, Ptprg, Msc, Apcdd1, Nsmf, Kif1a, H6pd, Itga2, E2f1, Lama3, Tns4, Dcn, Otulin, H1f10, Vwf,
Cd276, Inpp5f, Myo1c, Gpihbp1, Setd7, Adgra2, Lepr, Casp12, Trf, Mycl, Gpc1, Plxnb1, D630003M21Rik, Csnk1e, Elovl5, Adnp, Eln, Pdpr, Plbd2, Paxip1, Nudt6, Cxcl16, Kremen1, Zfp783, Jmy,
Clspn, Stra6, Ddit4, Itpripl2, Zfp740, Wls, Nav3, Apc2, Rasa4, Tanc2, Nrip3, Wdfy3, Zfp652, Rgs12, Ighv1-85, Rictor, Nlgn2, Hsd11b2, Plekhm2, Phlpp1, Zfp629, Ccdc9b, Vopp1, Ptpra, Rab34,
Gm45140, Zc3h6, Stxbp1, Slc29a1, Zfp580, Osbp2, Accs, Eva1b, Tex9, Acot1, Ndst2, 1500011B03Rik, BC022687, 6430548M08Rik, Pcdh7, Lum, Farp1, Ptpn9, Ctla2a, Igkv8-34, Prss23, Reps1, Pet117, Rab11fip5, Tie1,
Tubb4a, Agtr1a, Podxl2, Hdac4, BC030867, Rgs2, Fzd6, Ighv1-62-2, Clec14a, Asap1, Elk3, Pcdh17, Zfp609, Dbndd1, Atxn7l2, Ypel1, Cyp26b1, Zfp518b, Mecp2, Lrrcc1, A430033K04Rik, Mex3b, Pcdhgb6, Ncam2, Scmh1

Down-regulated or lower (250):
2410004B18Rik, Abcb10, Abcc3, Abhd3, Acot11, Acot13, Acox1, Acp5, Acsf2, Acta1, Ahcyl2, Ak3, Akap5, Akp3, Alg12, Ammecr1l, Ank3, Ankrd40, Ap1s3, Apoc2, Apol7a, Aqp3, Aqp7, Arg2, Arhgap27,
Arhgef18, Arl15, Arsa, Atf3, Atg5, Atp5f1e, Atp5mf, Atp5pd, Atp5pf, Atp6v0a2, B3gnt3, B4galt1, Barx2, Bfar, Bkgd, C87414, C8g, Ccdc93, Ccl28, Cdc25a, Cdc42ep2, Cdpf1, Cep19, Ces1f, Chac2,
Chchd10, Chchd3, Chordc1, Ciao2a, Cldnd1, Coa4, Comt, Comtd1, Coq4, Cox11, Cox17, Cox20, Cpox, Cpt2, Cyp4f16, D3Ertd751e, Ddhd2, Ddx17, Dhrs1, Dnajb2, Dynlt1-ps1, Eci3, Ehhadh, Entpd5, Erich4,
Exoc3l4, Fabp1, Fam120b, Fam13b, Fam161b, Fastkd1, Fgfr1op2, Fmo1, Frk, Ftl1, Fuom, Gal3st1, Gata4, Gfm2, Gfod2, Gm10221, Gm11437, Gm16042, Gm18537, Gm9115, Gmcl1, Golph3, Gpatch11, Gpd2, Gpr155,
Gsta5, Gstm1, Gstm3, Gstm6, Gstm7, Gstp2, Hccs, Heatr5a, Hibadh, Hsd17b6, Ighv1-63, Igkv4-90, Impa1, Ints8, Invs, Ipo8, Irak4, Kbtbd8, Kctd21, Lamtor2, Lig4, Lnx2, Lpgat1, Lrrc57, Marveld3,
Mavs, Mief1, Mien1, Mier2, Miga2, Mkks, Mgat2, Mpz, Mrps21, Mterf2, Mtnap1, Mul1, Ndufa13, Ndufa5, Ndufab1, Ndufb3, Ndufc1, Ndufs5, Neurl4, Nfya, Nlrp6, Nmnat1, Npepps, Nudt12, Nudt7,
Oas1e, Ociad1, Ociad2, Osbpl11, Osbpl6, Osgin1, Ovgp1, Ovol1, Oxnad1, Pafah2, Paqr7, Pcyt1a, Pdk4, Pdrg1, Pelo, Pigf, Pgpep1, Phospho1, Phospho2, Pigh, Pkd2l2, Plcxd2, Plekha8, Polb, Prpf38b,
Ptpn3, Rab30, Ramacl, Rassf1, Rbm4, Rhobtb3, Rhot2, Rps12, Rtn3, Rtn4r, Rybp, Sbds, Scoc, Sdhaf2, Sdhc, Sec14l1, Sec14l2, Sfn, Slc19a1, Slc19a3, Slc25a25, Slc25a34, Slc26a10, Slc35e2, Slc35f2,
Slc37a2, Slc39a9, Slc46a1, Slc4a5, Slc60a2-ps2, Snap29, Snx15, Snx3, Socs4, Sod2, Spart, Sphk2, Spryd7, Srek1ip1, Srr, Srxn1, Stradb, Styk1, Syvn1, Taf12, Thap2, Them4, Tmem129, Tmem19, Tmem79,
Tnfsf13, Trappc8, Trmt1l, Txnl4b, Txnrd2, Tysnd1, Ubac1, Ubap1, Ube4b, Ubfd1, Uck1, Ugdh, Ugt1a7c, Upb1, Uqcrb, Usp38, Vdr, Yes1, Yipf4, Zbed4, Zdhhc7, Zfp410, Zfp768, Zfp82, Zswim5

Study: GSE136682
